Set: LJP006 BT20 3H-selumetinib-0.12
Species: Homo sapiens
Database: Enrichr library LINCS L1000 Chem Pert
Set type: genes differentially expressed after treatment with a drug or compound
Resource: https://clue.io/

Up-regulated or higher (6):
CEBPA, EAPP, IGHD, IGKV3-20, JCHAIN, TSPAN7

Down-regulated or lower (21):
ALDH1A3, CAMK2N1, CCL4, CXCL8, DUSP4, DUSP6, EGR2, EPHX1, EYA1, GALNT7, IER3, IGFBP2, MYC, NTRK2, PEG10, PHLDA1, RFTN1, RGS1, SGK1, TACSTD2, TNC
